Organism: Homo sapiens
Source: Enrichr library LINCS L1000 Chem Pert
Set type: genes differentially expressed after treatment with a drug or compound
Resource: https://clue.io/

Up-regulated or higher (100):
- KRT5 (keratin 5)
- REEP4 (receptor accessory protein 4)
- C6orf62 (chromosome 6 open reading frame 62)
- NOX4 (NADPH oxidase 4)
- CMAS (cytidine monophosphate N-acetylneuraminic acid synthetase)
- MBNL1 (muscleblind like splicing regulator 1)
- UTP14A (UTP14A small subunit processome component)
- H1-10 (H1.10 linker histone)
- HBB (hemoglobin subunit beta)
- IFNA16 (interferon alpha 16)
- ATP5MJ (ATP synthase membrane subunit j)
- ARHGAP19 (Rho GTPase activating protein 19)
- MPP3 (MAGUK p55 scaffold protein 3)
- ATP8A2 (ATPase phospholipid transporting 8A2)
- PHC1 (polyhomeotic homolog 1)
- NR3C1 (nuclear receptor subfamily 3 group C member 1)
- TM4SF1 (transmembrane 4 L six family member 1)
- MFNG (MFNG O-fucosylpeptide 3-beta-N-acetylglucosaminyltransferase)
- RETSAT (retinol saturase)
- NPAS2 (neuronal PAS domain protein 2)
- NPAS1 (neuronal PAS domain protein 1)
- NRP1 (neuropilin 1)
- BBIP1 (BBSome interacting protein 1)
- LOX (lysyl oxidase)
- ABHD2 (abhydrolase domain containing 2, acylglycerol lipase)
- AGER (advanced glycosylation end-product specific receptor)
- ANAPC5 (anaphase promoting complex subunit 5)
- OLFML2B (olfactomedin like 2B)
- ALDH3A2 (aldehyde dehydrogenase 3 family member A2)
- KLHL20 (kelch like family member 20)
- CLCNKB (chloride voltage-gated channel Kb)
- DICER1 (dicer 1, ribonuclease III)
- CARMIL1 (capping protein regulator and myosin 1 linker 1)
- MLNR (motilin receptor)
- KCNA10 (potassium voltage-gated channel subfamily A member 10)
- PRUNE1 (prune exopolyphosphatase 1)
- DYRK2 (dual specificity tyrosine phosphorylation regulated kinase 2)
- AP3B1 (adaptor related protein complex 3 subunit beta 1)
- LRRC14 (leucine rich repeat containing 14)
- ZNF132 (zinc finger protein 132)
- DDAH1 (dimethylarginine dimethylaminohydrolase 1)
- CST6 (cystatin E/M)
- MRPL24 (mitochondrial ribosomal protein L24)
- TBXA2R (thromboxane A2 receptor)
- HUS1 (HUS1 checkpoint clamp component)
- RBMS1 (RNA binding motif single stranded interacting protein 1)
- TAF6 (TATA-box binding protein associated factor 6)
- CBLB (Cbl proto-oncogene B)
- CETN1 (centrin 1)
- WDR59 (WD repeat domain 59)
- IFNW1 (interferon omega 1)
- PNMA2 (PNMA family member 2)
- NPR2 (natriuretic peptide receptor 2)
- HUNK (hormonally up-regulated Neu-associated kinase)
- CRLF3 (cytokine receptor like factor 3)
- FAM234B (family with sequence similarity 234 member B)
- PUS7L (pseudouridine synthase 7 like)
- PRL (prolactin)
- ERBIN (erbb2 interacting protein)
- AKT1 (AKT serine/threonine kinase 1)
- ITGB4 (integrin subunit beta 4)
- ADRA1A (adrenoceptor alpha 1A)
- NOP14-AS1 (NOP14 antisense RNA 1)
- CD164 (CD164 molecule)
- NTRK2 (neurotrophic receptor tyrosine kinase 2)
- KLK13 (kallikrein related peptidase 13)
- CDKN2D (cyclin dependent kinase inhibitor 2D)
- IPO7 (importin 7)
- ICA1 (islet cell autoantigen 1)
- MIS18A (MIS18 kinetochore protein A)
- PAH (phenylalanine hydroxylase)
- ITCH (itchy E3 ubiquitin protein ligase)
- IDH3G (isocitrate dehydrogenase (NAD(+)) 3 non-catalytic subunit gamma)
- GLO1 (glyoxalase I)
- KALRN (kalirin RhoGEF kinase)
- IBTK (inhibitor of Bruton tyrosine kinase)
- NOX5 (NADPH oxidase 5)
- ITSN1 (intersectin 1)
- KIR3DL1 (killer cell immunoglobulin like receptor, three Ig domains and long cytoplasmic tail 1)
- HSPG2 (heparan sulfate proteoglycan 2)
- TCF12 (transcription factor 12)
- NSUN6 (NOP2/Sun RNA methyltransferase 6)
- MTMR7 (myotubularin related protein 7)
- CFAP298 (cilia and flagella associated protein 298)
- PRAMEF12 (PRAME family member 12)
- GATD3 (glutamine amidotransferase class 1 domain containing 3)
- DRAM1 (DNA damage regulated autophagy modulator 1)
- CD93 (CD93 molecule)
- SASH3 (SAM and SH3 domain containing 3)
- RENBP (renin binding protein)
- RAB3GAP2 (RAB3 GTPase activating non-catalytic protein subunit 2)
- CALU (calumenin)
- ARHGEF6 (Rac/Cdc42 guanine nucleotide exchange factor 6)
- ALPL (alkaline phosphatase, biomineralization associated)
- CTRB2 (chymotrypsinogen B2)
- ITGA2B (integrin subunit alpha 2b)
- MAPRE3 (microtubule associated protein RP/EB family member 3)
- EFNB1 (ephrin B1)
- PTMA (prothymosin alpha)
- LMX1B (LIM homeobox transcription factor 1 beta)

Down-regulated or lower (137):
- ABCG1 (ATP binding cassette subfamily G member 1)
- ACAT1 (acetyl-CoA acetyltransferase 1)
- ACO1 (aconitase 1)
- ACOX3 (acyl-CoA oxidase 3, pristanoyl)
- ADAMTS2 (ADAM metallopeptidase with thrombospondin type 1 motif 2)
- ADH5 (alcohol dehydrogenase 5 (class III), chi polypeptide)
- AKAP1 (A-kinase anchoring protein 1)
- AKAP10 (A-kinase anchoring protein 10)
- ALMS1 (ALMS1 centrosome and basal body associated protein)
- AMDHD2 (amidohydrolase domain containing 2)
- AMPD3 (adenosine monophosphate deaminase 3)
- AP5S1 (adaptor related protein complex 5 subunit sigma 1)
- APOE (apolipoprotein E)
- ARHGAP28 (Rho GTPase activating protein 28)
- ARSL (arylsulfatase L)
- ASGR1 (asialoglycoprotein receptor 1)
- ASPH (aspartate beta-hydroxylase)
- ASPHD1 (aspartate beta-hydroxylase domain containing 1)
- ATF6 (activating transcription factor 6)
- ATP9A (ATPase phospholipid transporting 9A)
- ATXN7L1 (ataxin 7 like 1)
- AUP1 (AUP1 lipid droplet regulating VLDL assembly factor)
- AURKA (aurora kinase A)
- BAD (BCL2 associated agonist of cell death)
- BCAT2 (branched chain amino acid transaminase 2)
- BTC (betacellulin)
- BUB1 (BUB1 mitotic checkpoint serine/threonine kinase)
- C1GALT1 (core 1 synthase, glycoprotein-N-acetylgalactosamine 3-beta-galactosyltransferase 1)
- C2CD2 (C2 calcium dependent domain containing 2)
- C8A (complement C8 alpha chain)
- CA12 (carbonic anhydrase 12)
- CALML5 (calmodulin like 5)
- CASP6 (caspase 6)
- CCDC144A (coiled-coil domain containing 144A)
- CCNL1 (cyclin L1)
- CCT8 (chaperonin containing TCP1 subunit 8)
- CD33 (CD33 molecule)
- CD6 (CD6 molecule)
- CDK14 (cyclin dependent kinase 14)
- CDK18 (cyclin dependent kinase 18)
- CEACAM8 (CEA cell adhesion molecule 8)
- CENPC (centromere protein C)
- CEP83 (centrosomal protein 83)
- CHMP6 (charged multivesicular body protein 6)
- CNOT4 (CCR4-NOT transcription complex subunit 4)
- COA1 (cytochrome c oxidase assembly factor 1)
- COL19A1 (collagen type XIX alpha 1 chain)
- COX7A2L (cytochrome c oxidase subunit 7A2 like)
- CPNE1 (copine 1)
- CPSF1 (cleavage and polyadenylation specific factor 1)
- CRB1 (crumbs cell polarity complex component 1)
- CTNND1 (catenin delta 1)
- CYLD (CYLD lysine 63 deubiquitinase)
- CYP3A5 (cytochrome P450 family 3 subfamily A member 5)
- DCC (DCC netrin 1 receptor)
- DDX19A (DEAD-box helicase 19A)
- DHRS9 (dehydrogenase/reductase 9)
- DMPK (DM1 protein kinase)
- DNALI1 (dynein axonemal light intermediate chain 1)
- DUSP22 (dual specificity phosphatase 22)
- EML3 (EMAP like 3)
- ENGASE (endo-beta-N-acetylglucosaminidase)
- EPRS1 (glutamyl-prolyl-tRNA synthetase 1)
- ETFA (electron transfer flavoprotein subunit alpha)
- EVA1B (eva-1 homolog B)
- FAM163A (family with sequence similarity 163 member A)
- FAM53C (family with sequence similarity 53 member C)
- FBN1 (fibrillin 1)
- FBXL6 (F-box and leucine rich repeat protein 6)
- FKBP4 (FKBP prolyl isomerase 4)
- FOXG1 (forkhead box G1)
- FYN (FYN proto-oncogene, Src family tyrosine kinase)
- GDPD5 (glycerophosphodiester phosphodiesterase domain containing 5)
- GNAT1 (G protein subunit alpha transducin 1)
- GNB5 (G protein subunit beta 5)
- GPR65 (G protein-coupled receptor 65)
- GRB10 (growth factor receptor bound protein 10)
- GRN (granulin precursor)
- GYS1 (glycogen synthase 1)
- GZMB (granzyme B)
- HAND2 (heart and neural crest derivatives expressed 2)
- HDAC6 (histone deacetylase 6)
- HECW1 (HECT, C2 and WW domain containing E3 ubiquitin protein ligase 1)
- HFE (homeostatic iron regulator)
- HIKESHI (heat shock protein nuclear import factor hikeshi)
- HOOK1 (hook microtubule tethering protein 1)
- ICAM3 (intercellular adhesion molecule 3)
- IFNA2 (interferon alpha 2)
- JADE2 (jade family PHD finger 2)
- KAT6A (lysine acetyltransferase 6A)
- KCNH6 (potassium voltage-gated channel subfamily H member 6)
- KIT (KIT proto-oncogene, receptor tyrosine kinase)
- KLHL21 (kelch like family member 21)
- LRP10 (LDL receptor related protein 10)
- MAMLD1 (mastermind like domain containing 1)
- MAPKAPK2 (MAPK activated protein kinase 2)
- MEAK7 (MTOR associated protein MEAK7)
- METRN (meteorin, glial cell differentiation regulator)
- MNAT1 (MNAT1 component of CDK activating kinase)
- MSH6 (mutS homolog 6)
- MUC1 (mucin 1, cell surface associated)
- NGRN (neugrin, neurite outgrowth associated)
- NOTCH1 (notch receptor 1)
- NPEPL1 (aminopeptidase like 1)
- NPRL2 (NPR2 like, GATOR1 complex subunit)
- NUS1P3 (NUS1 pseudogene 3)
- PARP1 (poly(ADP-ribose) polymerase 1)
- PHGDH (phosphoglycerate dehydrogenase)
- PLPP3 (phospholipid phosphatase 3)
- PLS1 (plastin 1)
- PSMD2 (proteasome 26S subunit ubiquitin receptor, non-ATPase 2)
- PTK2B (protein tyrosine kinase 2 beta)
- RAB3GAP1 (RAB3 GTPase activating protein catalytic subunit 1)
- RECK (reversion inducing cysteine rich protein with kazal motifs)
- RFC5 (replication factor C subunit 5)
- RFX5 (regulatory factor X5)
- RHOV (ras homolog family member V)
- RIDA (reactive intermediate imine deaminase A)
- RNF34 (ring finger protein 34)
- SCP2 (sterol carrier protein 2)
- SDHB (succinate dehydrogenase complex iron sulfur subunit B)
- SH3BP5 (SH3 domain binding protein 5)
- SKIC2 (SKI2 subunit of superkiller complex)
- SORBS3 (sorbin and SH3 domain containing 3)
- STAT3 (signal transducer and activator of transcription 3)
- SYNGR3 (synaptogyrin 3)
- TASOR2 (transcription activation suppressor family member 2)
- TBP (TATA-box binding protein)
- TCERG1 (transcription elongation regulator 1)
- TIMP2 (TIMP metallopeptidase inhibitor 2)
- TMCO1 (transmembrane and coiled-coil domains 1)
- TRIM13 (tripartite motif containing 13)
- TUBB6 (tubulin beta 6 class V)
- TXNL4B (thioredoxin like 4B)
- USP14 (ubiquitin specific peptidase 14)
- ZNF586 (zinc finger protein 586)
- ZNF821 (zinc finger protein 821)

Set: CPC014 ASC 24H-ei-293-10.0
